CPC006 SW620 6H-curcubitacin i-10.0
Homo sapiens, Enrichr library LINCS L1000 Chem Pert

Set type: genes differentially expressed after treatment with a drug or compound
Resource: https://clue.io/

Up-regulated or higher (144):
- AASS (aminoadipate-semialdehyde synthase)
- ACTG1 (actin gamma 1)
- ADAM11 (ADAM metallopeptidase domain 11)
- ADH5 (alcohol dehydrogenase 5 (class III), chi polypeptide)
- AGK (acylglycerol kinase)
- ALG12 (ALG12 alpha-1,6-mannosyltransferase)
- ANP32A (acidic nuclear phosphoprotein 32 family member A)
- AP2S1 (adaptor related protein complex 2 subunit sigma 1)
- APOE (apolipoprotein E)
- AQP1 (aquaporin 1 (Colton blood group))
- ARHGEF3 (Rho guanine nucleotide exchange factor 3)
- ARID4B (AT-rich interaction domain 4B)
- ASAP2 (ArfGAP with SH3 domain, ankyrin repeat and PH domain 2)
- ASRGL1 (asparaginase and isoaspartyl peptidase 1)
- ASXL2 (ASXL transcriptional regulator 2)
- ATP1B1 (ATPase Na+/K+ transporting subunit beta 1)
- ATP2B1 (ATPase plasma membrane Ca2+ transporting 1)
- ATP2B3 (ATPase plasma membrane Ca2+ transporting 3)
- AVEN (apoptosis and caspase activation inhibitor)
- B9D2 (B9 domain containing 2)
- BAP1 (BRCA1 associated deubiquitinase 1)
- BCL2L14 (BCL2 like 14)
- BCLAF1 (BCL2 associated transcription factor 1)
- BHLHE40 (basic helix-loop-helix family member e40)
- C11orf71 (chromosome 11 open reading frame 71)
- C2CD5 (C2 calcium dependent domain containing 5)
- C5 (complement C5)
- CA14 (carbonic anhydrase 14)
- CACNG4 (calcium voltage-gated channel auxiliary subunit gamma 4)
- CACNG5 (calcium voltage-gated channel auxiliary subunit gamma 5)
- CALU (calumenin)
- CAPN10 (calpain 10)
- CARMIL1 (capping protein regulator and myosin 1 linker 1)
- CASP1 (caspase 1)
- CAV2 (caveolin 2)
- CBLL1 (Cbl proto-oncogene like 1)
- CCDC106 (coiled-coil domain containing 106)
- CCDC59 (coiled-coil domain containing 59)
- CCHCR1 (coiled-coil alpha-helical rod protein 1)
- CCL25 (C-C motif chemokine ligand 25)
- CCND2 (cyclin D2)
- CCR9 (C-C motif chemokine receptor 9)
- CD244 (CD244 molecule)
- CD44 (CD44 molecule (IN blood group))
- CDC40 (cell division cycle 40)
- CDH3 (cadherin 3)
- CDHR1 (cadherin related family member 1)
- CEBPD (CCAAT enhancer binding protein delta)
- CEP76 (centrosomal protein 76)
- CGGBP1 (CGG triplet repeat binding protein 1)
- CHD8 (chromodomain helicase DNA binding protein 8)
- CISD1 (CDGSH iron sulfur domain 1)
- CPED1 (cadherin like and PC-esterase domain containing 1)
- CTF1 (cardiotrophin 1)
- CTRB2 (chymotrypsinogen B2)
- CYLD (CYLD lysine 63 deubiquitinase)
- DBH (dopamine beta-hydroxylase)
- DCAF10 (DDB1 and CUL4 associated factor 10)
- DDX31 (DEAD-box helicase 31)
- DEGS1 (delta 4-desaturase, sphingolipid 1)
- DICER1 (dicer 1, ribonuclease III)
- DNAH9 (dynein axonemal heavy chain 9)
- DNAI2 (dynein axonemal intermediate chain 2)
- DNASE1L1 (deoxyribonuclease 1 like 1)
- DYRK2 (dual specificity tyrosine phosphorylation regulated kinase 2)
- EI24 (EI24 autophagy associated transmembrane protein)
- EIF1AX (eukaryotic translation initiation factor 1A X-linked)
- ELAC2 (elaC ribonuclease Z 2)
- ENTREP3 (endosomal transmembrane epsin interactor 3)
- EPOR (erythropoietin receptor)
- ERLIN1 (ER lipid raft associated 1)
- FAM149B1 (family with sequence similarity 149 member B1)
- FAM153A (family with sequence similarity 153 member A)
- FBXL12 (F-box and leucine rich repeat protein 12)
- FBXO9 (F-box protein 9)
- FERRY3 (FERRY endosomal RAB5 effector complex subunit 3)
- FGF5 (fibroblast growth factor 5)
- GPC1 (glypican 1)
- GRIK1 (glutamate ionotropic receptor kainate type subunit 1)
- GUF1 (GTP binding elongation factor GUF1)
- GYS1 (glycogen synthase 1)
- GZMA (granzyme A)
- HCCS (holocytochrome c synthase)
- HEBP1 (heme binding protein 1)
- HLF (HLF transcription factor, PAR bZIP family member)
- HLTF (helicase like transcription factor)
- HMOX1 (heme oxygenase 1)
- HNF4G (hepatocyte nuclear factor 4 gamma)
- HOMER2 (homer scaffold protein 2)
- HSD17B11 (hydroxysteroid 17-beta dehydrogenase 11)
- IGSF9B (immunoglobulin superfamily member 9B)
- IL22RA1 (interleukin 22 receptor subunit alpha 1)
- INTS3 (integrator complex subunit 3)
- ITGA4 (integrin subunit alpha 4)
- JPT2 (Jupiter microtubule associated homolog 2)
- KBTBD2 (kelch repeat and BTB domain containing 2)
- LAP3 (leucine aminopeptidase 3)
- LDB1 (LIM domain binding 1)
- LONP2 (lon peptidase 2, peroxisomal)
- MACROH2A1 (macroH2A.1 histone)
- MAIP1 (matrix AAA peptidase interacting protein 1)
- MAP7D1 (MAP7 domain containing 1)
- MNAT1 (MNAT1 component of CDK activating kinase)
- MPIG6B (megakaryocyte and platelet inhibitory receptor G6b)
- MVB12B (multivesicular body subunit 12B)
- NALF1 (NALCN channel auxiliary factor 1)
- NFATC4 (nuclear factor of activated T cells 4)
- NOX4 (NADPH oxidase 4)
- NPHP4 (nephrocystin 4)
- NR0B1 (nuclear receptor subfamily 0 group B member 1)
- NR0B2 (nuclear receptor subfamily 0 group B member 2)
- NUP214 (nucleoporin 214)
- NUSAP1 (nucleolar and spindle associated protein 1)
- ODR4 (odr-4 GPCR localization factor homolog)
- P4HA2 (prolyl 4-hydroxylase subunit alpha 2)
- PCDH7 (protocadherin 7)
- PRCP (prolylcarboxypeptidase)
- PTK2B (protein tyrosine kinase 2 beta)
- PTPN22 (protein tyrosine phosphatase non-receptor type 22)
- RAD50 (RAD50 double strand break repair protein)
- REEP5 (receptor accessory protein 5)
- SH3BP5 (SH3 domain binding protein 5)
- SLC19A4P (solute carrier family 19 member 4, pseudogene)
- SLC5A6 (solute carrier family 5 member 6)
- SMC1A (structural maintenance of chromosomes 1A)
- SNCA (synuclein alpha)
- SYK (spleen associated tyrosine kinase)
- SZRD1 (SUZ RNA binding domain containing 1)
- TAF1A (TATA-box binding protein associated factor, RNA polymerase I subunit A)
- TAF4 (TATA-box binding protein associated factor 4)
- TANC2 (tetratricopeptide repeat, ankyrin repeat and coiled-coil containing 2)
- TCERG1 (transcription elongation regulator 1)
- TFPI (tissue factor pathway inhibitor)
- TLCD3A (TLC domain containing 3A)
- TNFAIP8 (TNF alpha induced protein 8)
- TRIM13 (tripartite motif containing 13)
- UBQLN2 (ubiquilin 2)
- UGCG (UDP-glucose ceramide glucosyltransferase)
- UTP14A (UTP14A small subunit processome component)
- VWA7 (von Willebrand factor A domain containing 7)
- WASHC3 (WASH complex subunit 3)
- ZWILCH (zwilch kinetochore protein)
- ZWINT (ZW10 interacting kinetochore protein)
- ZXDB (zinc finger X-linked duplicated B)

Down-regulated or lower (69):
- NTRK2 (neurotrophic receptor tyrosine kinase 2)
- DNAJB6 (DnaJ heat shock protein family (Hsp40) member B6)
- HOXB8 (homeobox B8)
- ADCK2 (aarF domain containing kinase 2)
- CHST3 (carbohydrate sulfotransferase 3)
- DPF2 (double PHD fingers 2)
- EED (embryonic ectoderm development)
- MCOLN1 (mucolipin TRP cation channel 1)
- LINC01565 (long independently transcribed non-coding RNA 1565)
- DNPH1 (2'-deoxynucleoside 5'-phosphate N-hydrolase 1)
- ACO2 (aconitase 2)
- ITPK1 (inositol-tetrakisphosphate 1-kinase)
- CMA1 (chymase 1)
- C14orf93 (chromosome 14 open reading frame 93)
- CEND1 (cell cycle exit and neuronal differentiation 1)
- DLK2 (delta like non-canonical Notch ligand 2)
- CALR (calreticulin)
- ABHD6 (abhydrolase domain containing 6, acylglycerol lipase)
- COPB2 (coat protein complex I subunit beta 2)
- PDLIM1 (PDZ and LIM domain 1)
- CCL18 (C-C motif chemokine ligand 18)
- SLC35F6 (solute carrier family 35 member F6)
- DNAJC16 (DnaJ heat shock protein family (Hsp40) member C16)
- APOA1 (apolipoprotein A1)
- IL12A (interleukin 12A)
- CCL22 (C-C motif chemokine ligand 22)
- HADHA (hydroxyacyl-CoA dehydrogenase trifunctional multienzyme complex subunit alpha)
- CLIC3 (CLIC family member 3)
- SMG7-AS1 (SMG7 antisense RNA 1)
- AP3S2 (adaptor related protein complex 3 subunit sigma 2)
- CASP7 (caspase 7)
- G3BP2 (G3BP stress granule assembly factor 2)
- ITSN1 (intersectin 1)
- AGGF1 (angiogenic factor with G-patch and FHA domains 1)
- ATRN (attractin)
- B4GALT7 (beta-1,4-galactosyltransferase 7)
- IGF2R (insulin like growth factor 2 receptor)
- TJP1 (tight junction protein 1)
- GP2 (glycoprotein 2)
- ATP6V0E1 (ATPase H+ transporting V0 subunit e1)
- ATP6V0A2 (ATPase H+ transporting V0 subunit a2)
- ELAVL4 (ELAV like RNA binding protein 4)
- GPAA1 (glycosylphosphatidylinositol anchor attachment 1)
- GABRA6 (gamma-aminobutyric acid type A receptor subunit alpha6)
- GATA2 (GATA binding protein 2)
- DCK (deoxycytidine kinase)
- CBFA2T2 (CBFA2/RUNX1 partner transcriptional co-repressor 2)
- EVA1B (eva-1 homolog B)
- CRYBB1 (crystallin beta B1)
- ALDH6A1 (aldehyde dehydrogenase 6 family member A1)
- DNAJB1 (DnaJ heat shock protein family (Hsp40) member B1)
- BPIFA1 (BPI fold containing family A member 1)
- CNTNAP1 (contactin associated protein 1)
- RPL39L (ribosomal protein L39 like)
- CRB1 (crumbs cell polarity complex component 1)
- ALOX5 (arachidonate 5-lipoxygenase)
- ESRP1 (epithelial splicing regulatory protein 1)
- LIG3 (DNA ligase 3)
- SGF29 (SAGA complex associated factor 29)
- DTNB (dystrobrevin beta)
- CHKA (choline kinase alpha)
- ITCH (itchy E3 ubiquitin protein ligase)
- STAT5B (signal transducer and activator of transcription 5B)
- SKP1 (S-phase kinase associated protein 1)
- DFFB (DNA fragmentation factor subunit beta)
- ADAMTS2 (ADAM metallopeptidase with thrombospondin type 1 motif 2)
- GOLGA1 (golgin A1)
- CAND1 (cullin associated and neddylation dissociated 1)
- ADAM3A (ADAM metallopeptidase domain 3A (pseudogene))
